Gene set: 28d NFT
Species: Rattus norvegicus
Database: Enrichr library TG GATES 2020
Set type: genes differentially expressed in rat or human cells and tissues after a compound
Resource: https://toxico.nibiohn.go.jp/english/

Genes (76):
Tent2, Lap3, Hnrnpu, Acot2, Siah2, Il33, Ltc4s, Serpinb1a, Tfrc, Fnip1, Spg7, Ifi27l2a, Irs3, Nqo1, Lrp5, Inmt, L3hypdh, Pot1, Gramd2b, Ccdc167, Nupr1, Mbnl1, Tnfrsf9, Psmc6, Cd14,
Il18, Polr3g, Eif5b, Tor3a, Gpam, Fhl2, LOC501038, Impa2, Mpg, Pklr, Csad, Gsta3, Slc44a4, Arl10, Pxmp4, Ugt2b34l1, Acsm5, Il11ra1, Mpeg1, Nt5dc1, St6galnac4, Col1a2, LOC102549942, Dhx36, Dennd1b,
Slc6a9, Spin2b, Larp4b, Cyp1a2, Tmem9, Polg2, Perp, Col1a1, Foxa3, Rnf8, Acmsd, Xiap, Slc25a15, Hmgxb4, Rfx7, Slc67a2, Marveld1, Abcg2, Abcc8, Slc1a2, Shf, Acsm3, Igg-2a, Greb1l, Ca2,
ALDR5
